# CPC006 HCC15 6H-emetine dihydrochloride hydrate (74)-0.63

Organism: Homo sapiens
Source: Enrichr library LINCS L1000 Chem Pert
Set type: genes differentially expressed after treatment with a drug or compound
Resource: https://clue.io/

Up-regulated or higher (108):
- ARIH1 (ariadne RBR E3 ubiquitin protein ligase 1)
- ANKRA2 (ankyrin repeat family A member 2)
- UGCG (UDP-glucose ceramide glucosyltransferase)
- UBE2C (ubiquitin conjugating enzyme E2 C)
- ARHGEF3 (Rho guanine nucleotide exchange factor 3)
- DNAL4 (dynein axonemal light chain 4)
- FGF5 (fibroblast growth factor 5)
- ERAP1 (endoplasmic reticulum aminopeptidase 1)
- BAP1 (BRCA1 associated deubiquitinase 1)
- FAM149B1 (family with sequence similarity 149 member B1)
- ANGPTL2 (angiopoietin like 2)
- AMDHD2 (amidohydrolase domain containing 2)
- ASIC2 (acid sensing ion channel subunit 2)
- CBX3 (chromobox 3)
- BID (BH3 interacting domain death agonist)
- PPIL2 (peptidylprolyl isomerase like 2)
- CCDC59 (coiled-coil domain containing 59)
- DAP (death associated protein)
- P4HTM (prolyl 4-hydroxylase, transmembrane)
- BMP10 (bone morphogenetic protein 10)
- POLR1C (RNA polymerase I and III subunit C)
- JADE2 (jade family PHD finger 2)
- BIN1 (bridging integrator 1)
- ALDH7A1 (aldehyde dehydrogenase 7 family member A1)
- B4GALNT1 (beta-1,4-N-acetyl-galactosaminyltransferase 1)
- GCAT (glycine C-acetyltransferase)
- CXCR4 (C-X-C motif chemokine receptor 4)
- IL13RA1 (interleukin 13 receptor subunit alpha 1)
- GALNS (galactosamine (N-acetyl)-6-sulfatase)
- CYP3A7 (cytochrome P450 family 3 subfamily A member 7)
- XPO7 (exportin 7)
- ARHGAP28 (Rho GTPase activating protein 28)
- APOE (apolipoprotein E)
- AP2S1 (adaptor related protein complex 2 subunit sigma 1)
- ABCF2 (ATP binding cassette subfamily F member 2)
- HBB (hemoglobin subunit beta)
- EPOR (erythropoietin receptor)
- APBA1 (amyloid beta precursor protein binding family A member 1)
- ICOS (inducible T cell costimulator)
- DMWD (DM1 locus, WD repeat containing)
- ARL2BP (ARF like GTPase 2 binding protein)
- APBB1 (amyloid beta precursor protein binding family B member 1)
- ASMT (acetylserotonin O-methyltransferase)
- SYK (spleen associated tyrosine kinase)
- CERS4 (ceramide synthase 4)
- ATP6V1C1 (ATPase H+ transporting V1 subunit C1)
- C6orf62 (chromosome 6 open reading frame 62)
- SLC5A6 (solute carrier family 5 member 6)
- ASF1B (anti-silencing function 1B histone chaperone)
- KIF2C (kinesin family member 2C)
- CD59 (CD59 molecule (CD59 blood group))
- KXD1 (KxDL motif containing 1)
- DKK3 (dickkopf Wnt signaling pathway inhibitor 3)
- BMP15 (bone morphogenetic protein 15)
- CARMIL1 (capping protein regulator and myosin 1 linker 1)
- ELAC2 (elaC ribonuclease Z 2)
- BTK (Bruton tyrosine kinase)
- ATPAF2 (ATP synthase mitochondrial F1 complex assembly factor 2)
- FDFT1 (farnesyl-diphosphate farnesyltransferase 1)
- FAIM (Fas apoptotic inhibitory molecule)
- SLC14A2 (solute carrier family 14 member 2)
- OGFRL1 (opioid growth factor receptor like 1)
- HOMER2 (homer scaffold protein 2)
- RFC2 (replication factor C subunit 2)
- ANXA4 (annexin A4)
- ARSD (arylsulfatase D)
- RAC2 (Rac family small GTPase 2)
- CYP51A1 (cytochrome P450 family 51 subfamily A member 1)
- CYSLTR2 (cysteinyl leukotriene receptor 2)
- GABRB3 (gamma-aminobutyric acid type A receptor subunit beta3)
- FOXC2 (forkhead box C2)
- CCR9 (C-C motif chemokine receptor 9)
- MTCL1 (microtubule crosslinking factor 1)
- SLC19A4P (solute carrier family 19 member 4, pseudogene)
- TMCO1 (transmembrane and coiled-coil domains 1)
- CORO1A (coronin 1A)
- ATXN2L (ataxin 2 like)
- BAHCC1 (BAH domain and coiled-coil containing 1)
- CYP3A43 (cytochrome P450 family 3 subfamily A member 43)
- ANP32A (acidic nuclear phosphoprotein 32 family member A)
- SLC35A1 (solute carrier family 35 member A1)
- H4C4 (H4 clustered histone 4)
- ARID1A (AT-rich interaction domain 1A)
- EZH2 (enhancer of zeste 2 polycomb repressive complex 2 subunit)
- CHI3L1 (chitinase 3 like 1)
- RNF167 (ring finger protein 167)
- CLDN15 (claudin 15)
- ART1 (ADP-ribosyltransferase 1)
- CEP72 (centrosomal protein 72)
- DNAI2 (dynein axonemal intermediate chain 2)
- EHMT1 (euchromatic histone lysine methyltransferase 1)
- C11orf71 (chromosome 11 open reading frame 71)
- HLF (HLF transcription factor, PAR bZIP family member)
- RAB3GAP2 (RAB3 GTPase activating non-catalytic protein subunit 2)
- LPCAT4 (lysophosphatidylcholine acyltransferase 4)
- GK2 (glycerol kinase 2)
- COPZ2 (coat protein complex I subunit zeta 2)
- PAN2 (poly(A) specific ribonuclease subunit PAN2)
- CHD7 (chromodomain helicase DNA binding protein 7)
- UBQLN2 (ubiquilin 2)
- PWP1 (PWP1 homolog, endonuclein)
- SMNDC1 (survival motor neuron domain containing 1)
- CEP83 (centrosomal protein 83)
- ADRA2B (adrenoceptor alpha 2B)
- ASAP2 (ArfGAP with SH3 domain, ankyrin repeat and PH domain 2)
- PSIP1 (PC4 and SRSF1 interacting protein 1)
- CD6 (CD6 molecule)
- ACOX1 (acyl-CoA oxidase 1)

Down-regulated or lower (70):
ITGA2B, FHL1, KCNJ12, KANSL1L, KDSR, KAZALD1, PPP1R15A, AKAP7, CENPC, ITSN1, MRPL12, MELK, AP2B1, DUSP7, PKLR, ACTL7A, PPID, IGF2R, LPAR2, BDH1, BMAL1, INF2, OGT, EPRS1, CEP76,
ACSL5, BTF3P11, KAT7, REEP4, OXCT1, NR0B1, CASQ2, KCNJ5, RETREG2, IGHM, RREB1, EID1, EML3, EIF3M, COPB2, CDC5L, CCT8L2, MAPK13, TRIM2, CPNE6, LIMK2, CTNNA1, BRD3OS, ING1, FZD7,
CCZ1, C2orf68, KAZN, CLEC11A, ATF7IP, DTL, ITCH, PPP1R16B, COL4A3, ZNF274, KIF18B, MAPK14, PRY, SMYD3, HSPH1, SNHG20, NR0B2, CYP2E1, IL17RC, ADAM23
